Organism: Homo sapiens
Source: Harmonizome dataset LINCS L1000 CMAP Chemical Perturbation Consensus Signatures
Set type: small molecule perturbation
Association: gene-small molecule associations by differential expression of gene following small molecule perturbation
Measurement: gene expression by L1000 assay

Increased expression (253):
FEZ1, KCNMB1, TLK2, IVL, ECE2, EIF1B, PPP1R12B, TIMM22, ZBTB35, KLK14, DIXDC1, PDE4C, HOPX, APOE, FAU, AP1S2, LMOD1, ARPC5L, KPNA4, CYP11B2, ANKRD28, C11orf21, TSC22D2, GDPD2, ARSF,
S100P, DNAH3, GREB1L, TAGLN, CLDN6, PGM5, PRELID3A, FIS1, CCSER2, TOGARAM1, REL, ITGA7, ARAP2, KCNAB3, SLC6A14, RAMP3, F3, CEBPB, RPL38, MAGI1, ABHD18, CTNND2, APBB1, CYP2C9, ISG20,
ABHD3, BEST1, CHKA, NIT1, AVP, IL18, SSUH2, CAPN6, NCK2, CDKN1C, POLE2, MRPS30, UQCRQ, C1S, OPLAH, LMO2, OGG1, CTSE, APOC2, ARL8B, HPGD, PRKACB, CRTC1, BZW2, PDLIM5,
SNTA1, NIPBL, PRIM1, PIK3C2A, ELN, INAVA, TUBD1, RELN, APOC1, PFKFB2, NKX2-5, TSPO, MYL9, KRT9, TAC3, IDE, ANKRD40, SETBP1, PPM1A, SPCS1, FNDC4, TCHH, CDSN, TMEM151B, CDC42SE1,
LOC283683, ANXA5, TBC1D1, SCAND2P, NRL, CSF1R, LAMA1, CROCCP3, COL4A6, CST3, ROPN1B, CHRNA9, FN1, EMILIN1, SCARA3, ZNF362, PGC, LINC01260, MANF, KIFC3, H2BC13, ASPN, CAPN10, HRH3, GPR12,
NUP160, STAU1, DNAAF1, ZKSCAN7, AFF2, WHRN, ITIH2, OSMR, PDIA2, ATP5F1E, FAM110D, SERPINI2, GRIK5, LAD1, HSPB7, PKP1, SLC1A3, PRKD3, HSD17B11, PCDHA9, CRYAB, ACSBG1, PALLD, GFRA3, CYP2C18,
RAB9A, CRCT1, GPM6B, ORM1, AGPAT5, GPR135, LMTK1, CLIP1, RHOF, TSPYL1, ST3GAL5, ATP1A2, SPCS3, HSPB6, PCDHGA10, PRPF39, PMFBP1, DNA2, ACTL8, KYNU, MYH11, NINJ2, CHI3L1, PIP4K2A, DNAJC4,
TGFBI, PSME4, VSIG4, BMP7, SRGN, FHL1, MPDZ, KLK12, SPHK1, YIF1B, SCN1B, CRLF1, HSPE1, RPS21, HECA, PSD, SRCAP, ZNF551, SERPINF1, RPL11, DGCR5, SS18L2, PCDHB3, FMOD, MYO1E,
ACKR1, SATB2, UQCRH, FCER1A, RPS29, PRELP, SMPD3, PHYHIP, TXNL4B, H2AC8, CLDN15, PSPC1, RPS8, CNN1, RALGPS2, MN1, ALAS1, RPL26, CNNM2, RHOBTB2, RAB32, ZIC1, TMEM158, RPS27A, HIGD1A,
LDAF1, TPM1, DNAH9, SCAMP5, SSX2IP, ZBTB25, CES1, WDR43, RPL24, ABCA2, CGB3, EPHX3, CSRNP3, SLC35A3, HYDIN, OMD, CTLA4, COXFA4, LYZ, CADM3-AS1, RPS6, MARCHF2, REXO2, GPRASP1, NDUFB4,
LY6D, ADPRH, MACROH2A2

Decreased expression (356):
TRO, EFCAB14, ZNF155, CTAG2, UBA7, CIAO3, PPFIBP1, HMGCL, RAPGEF3, PEX2, ABCA3, CTCF, ZNF204P, TMCO1, DDX25, POLR3B, THRA, ESM1, GABRA3, ORAI3, YJU2B, DIRAS3, UNC13B, UXS1, CLDN14,
MMP12, IFT70A, HNRNPH3, FLT3LG, SOCS2, CBX5, KLHL36, CHERP, YBX2, AMMECR1, GDI2, IGLL1, E4F1, FANCA, ARHGAP6, ANKRD53, TNFSF18, RAG1, SLC16A8, KCNH6, GRIK2, HCFC1, NIPAL3, CACNA2D2, GRIA3,
EDC4, PCCA, BABAM1, GRM8, PTPN6, STX4, KCNJ1, RFXANK, FAM32A, VPS16, MAP1S, PRR14, HSD17B4, ORC2, MMP16, PCGF2, CRYBA2, FBRS, RAG2, RIMBP2, SLC6A2, CEACAM21, SLC26A4, GLG1, CNPY3,
DDC, SEC14L1P1, EMC1, GNL1, RAD23A, MYH13, PRSS21, ZNF442, ASCC3, APAF1, MAGED2, FAM13A, PELP1, PKD1L1-AS1, DSPP, DPP4, AP1G1, GPR17, TNFRSF1B, SEMA3D, PRRG1, B3GALT2, GHRH, PRDM9, GPKOW,
GTF2F1, TOP3B, SLC4A1AP, PEX6, WNT5A, DGLUCY, PSMC1, PGM3, ARL15, DLL3, LARP4B, FLOT1, GLP1R, POLH, LUC7L, STK10, TUT1, IFT38, OSM, LOC730101, UNC5C, CIITA, CCL7, TENM4, PLCB4,
NID2, CBARP, MAGEB3, TYW1, RPH3AL, POMT1, SPRYD7, PXDN, ISYNA1, LEPROTL1, PCDHA2, TSPAN12, LPAL2, SUGP1, LINC00939, SMARCAL1, KIAA0040, TRIM38, TCEAL4, CDC25B, IFT140, CACNA1D, CMTR1, GATA4, SF3A3,
ADD3, DDX39A, SLCO5A1, TECTA, PCK1, TP53BP1, CHMP7, EPB41L5, B4GALT7, ECE1, KCNH1, F7, EHHADH, OR10H1, PVR, FOSB, ARSJ, MPL, GHR, SREK1, GMIP, MAP1LC3C, SGCG, POGLUT2, USE1,
WDR91, DLGAP1, HES2, RGP1, AGL, ERAL1, RBM10, SPG7, GP5, P2RX3, F2RL3, KMT2D, LAMB4, PCLO, SMG7-AS1, RBM5, L1TD1, CDIP1, EIF2B5, CCL24, BPNT1, WDR7, ONECUT1, AP3M2, PCYOX1L,
HARS2, CLSPN, ACADSB, TNFSF4, CACNA2D1, CFDP1, CCDC22, IK, CMA1, EIF4G1, TRMT5, TBX6, PLEKHS1, TEX41, NFIX, DHPS, CD226, CD81, PTPN13, ADRB1, CHRNB4, OPRM1, LEP, DNAJC28, ZAP70,
RNLS, EXT2, TBC1D13, GRIK4, ZFAND3, TRAPPC6A, MSTN, WWP2, POU4F1, ADAM3A, AP2B1, VLDLR, ADGRL1, ADAMTS20, SCN9A, BTN3A3, DDAH2, TMED1, FRS3, AMPD2, HPSE2, GOLGA5, NASP, MMRN2, MED12,
DIAPH2, TAAR5, HLX, FRAT1, ALDH9A1, SF3B2, HNRNPU, PLA2R1, CAVIN2, BTBD7, HK3, CRNKL1, COL7A1, SOCS3, RARS1, ALDH3A2, ARAF, UBXN4, PEF1, POU3F4, GRAP2, PKM, G6PC3, CHRNA4, TYK2,
ANGPT2, CLCN5, RBM22, LASP1, ARHGAP21, RAB27B, MCM3, GALR1, ZMYM4, S100A5, DRD1, AKAP12, GDF3, YJU2, CGREF1, SPAG7, NOTCH4, MOCS2, FAM110B, PPP1R13B, TAF7L, SUPT5H, PYCR1, ACD, CDH16,
KL, TBL2, DHX38, ITIH5, BUB3, ESYT1, NECAP2, NKX6-1, TM7SF3, SIRT5, BMX, ADIRF, OVOL2, PGGHG, ADRA2C, GLDC, ITGAX, ZNF223, PLAAT1, P2RY13, GAA, KDM8, GBX2, HNRNPM, DYNC2LI1,
LSAMP, SARS1, MID1IP1, TBXAS1, FRK, DDX19A, SEMG2, EMILIN2, GALT, RGS11, TOR1A, PAFAH2, HSPB3, TNFRSF4, TIE1, CEP104, NCR1, ATPAF2, PPP4R4, DNAJC1, PADI4, NME8, EIF3K, WDR46, XPO6,
PRPF3, PCDH11X, BTN1A1, NDUFB2-AS1, ZNF395, VHL

Gene list: BRD-K20895937
